Set: PIKFYVE
Organism: Homo sapiens
Source: Harmonizome dataset CM4AI KOLF21J CRISPRi Gene Perturbation Atlas
Set type: gene perturbation
Association: gene-gene perturbation associations by differential expression of gene A following perturbation of gene B
Measurement: gene expression by RNA-seq
phosphoinositide kinase, FYVE finger containing. Phosphorylated derivatives of phosphatidylinositol (PtdIns) regulate cytoskeletal functions, membrane trafficking, and receptor signaling by recruiting protein complexes to cell- and endosomal-membranes. Humans have multiple PtdIns proteins that differ by the degree and position of phosphorylation of the inositol ring. This gene encodes an enzyme (PIKfyve; also known as phosphatidylinositol-3-phosphate 5-kinase type III or PIPKIII) that phosphorylates the D-5 position in PtdIns and phosphatidylinositol-3-phosphate (PtdIns3P) to make PtdIns5P and PtdIns(3,5)biphosphate. The D-5 position also can be phosphorylated by type I PtdIns4P-5-kinases (PIP5Ks) that are encoded by distinct genes and preferentially phosphorylate D-4 phosphorylated PtdIns. In contrast, PIKfyve preferentially phosphorylates D-3 phosphorylated PtdIns. In addition to being a lipid kinase, PIKfyve also has protein kinase activity. PIKfyve regulates endomembrane homeostasis and plays a role in the biogenesis of endosome carrier vesicles from early endosomes. Mutations in this gene cause corneal fleck dystrophy (CFD); an autosomal dominant disorder characterized by numerous small white flecks present in all layers of the corneal stroma. Histologically, these flecks appear to be keratocytes distended with lipid and mucopolysaccharide filled intracytoplasmic vacuoles. Alternative splicing results in multiple transcript variants encoding distinct isoforms.[provided by RefSeq, May 2010] (NCBI Entrez Gene Database, 200576)

Increased expression (311):
ESYT2, APOL6, ANKRD53, BTN1A1, GDPD4, HEY2, PCDHB10, ADPRHL1, CLDN15, EPHA5, SYNE4, CLRN1, FRS3, EPGN, XKR3, HBQ1, KLF1, GP6, FRAT1, HCST, HLF, CPLX4, LGALS2, APP, ACOT1,
SERPINB9, PLAAT3, INSL6, PGGHG, BLOC1S3, ELFN2, SEL1L2, LOC107985101, GABRB2, COL15A1, BRI3, AJAP1, SLC16A2, STEAP1B, SCARA5, UGT1A8, SPINK4, UGP2, GLUD2, SRPX2, IL22RA1, OR52A5, ENPP3, HLX, LRRD1,
SLC46A3, IMPA1, USP26, LURAP1L, GJA3, SPINK6, HES3, SSTR1, SLC39A4, SUSD2, DRP2, PPWD1, FSCN2, KCNIP3, CLEC5A, S100A1, ATOH8, ATOH1, CHD2, BMP5, KLLN, TRIM74, FLI1, GPR20, PKD1L2,
TM4SF20, SLC25A45, SH2D6, VSTM2B, PSMC1, TKTL1, MYCT1, NFAM1, MUSK, NEU1, LBP, MFAP4, MAS1, CIMAP1B, DNAAF1, SLC2A9, RSPH4A, GIPR, TFF2, SMPX, PAPOLB, PROZ, TREX2, FOXC1, GATA5,
SYT15, MROH5, DUSP9, EMID1, YPEL4, LINC02798, TMEM238L, SERTM2, CFAP276, PLAAT5, CBLIF, TEDC1, GATD1, GPAT3, GNGT2, HBG1, SPATA31G1, BMPR1B, CNTN6, GYG2, TLR3, CACNA1S, OR2AT4, UROC1, CD48,
INSRR, AGT, OR1F1, PCDHA2, SLFN14, LOC390937, CPED1, ZNF99, PDE1B, SH3TC2, ZAN, PXDC1, GTF2E1, FGFBP3, OR2D3, VCX3A, PGA5, NR0B1, CACNG2, RASAL3, C6orf118, WDPCP, SLC9A3, RUNX3, ARHGDIB,
TSNAX, ESAM, ZNF785, AMOTL2, TIGD3, C2orf66, ADNP2, KLF2, KLHL40, TROAP, F2RL2, TMED6, MEFV, CBX8, HCLS1, CRYBB3, CYP2C18, RAD51AP2, PMP2, AURKC, STAB1, APOF, KRT3, ENDOU, CCL27,
GAGE10, MRLN, TCEA1, RGS8, KCNA6, OPRK1, P2RY13, CCDC183, SERPINA6, CDK2AP2, LOXHD1, MYLK2, GFY, RASA4, MEPE, DRC7, SLC17A6, TRIML2, BTG4, LRRC26, TIMM44, CFB, OCA2, TMEM185B, CA5A,
VWA3A, OCIAD2, CDK20, KLK11, KLK5, SAMD5, UTS2R, SLC4A1, RIPPLY2, COL9A2, ANKRD55, GDPD3, GPR61, ART1, AOC1, CYP3A43, PIAS3, LY6G5C, TPST2, TICAM1, FGF9, DDX53, CACNA2D3, ATP6V0C, RNASE1,
LANCL3, VWC2L, NMRK2, KIF19, NELFB, IRX5, IRX6, FXYD3, RBP4, EIF2S2, LHX1, FGF10, TBC1D26, TDRD12, CPO, ARL14EP, SULT2B1, ZNF474, SHBG, RTP3, CHRFAM7A, CFAP53, ALOX15B, TLDC2, FAM9B,
NWD1, GH2, EXOSC2, IL18R1, ACAT2, APOE, KEAP1, DCLRE1A, CYP2R1, LTAP1, RNF6, PIM1, CD63, PRUNE2, ZYX, ATP6V0B, MAP7D2, TMEM64, NECAB1, SLC35D4, F8A1, SPSB2, PLPP1, KIAA0930, CELSR1,
GPR171, CTDNEP1, NIPAL2, MARK4, ZNF771, CHEK2, NDC80, ENTPD1, SLC6A15, INIP, ZNF700, MCRIP2, PNP, ROCK2, ZFPM1, ZNF675, NIPA1, ZNF608, SWAP70, SLC25A51, SLC2A3, CPE, HM13, RAB12, KLHL12,
CXCL6, LYPLA1, USP32, TTC1, KIAA0586, DTNBP1, HNRNPA1L2, PLEKHB2, PPP1R3B, TUG1, BEX1

Decreased expression (185):
ZNF175, SPSB1, CFAP96, IL15, ROBO2, UBXN6, FSD2, CHGA, P2RX4, PCBP4, CFAP91, C10orf143, RTL10, SCMH1, CNOT6, BEGAIN, VMP1, SLC16A13, DDR2, SULT1A2, PCNX2, ATP5MK, CCDC14, WDR59, MTERF1,
KIAA0408, TOR1A, LRRFIP2, FUT4, MSTO1, TMX4, PIEZO2, ZNF567, GPA33, DCHS1, UTP6, CALN1, KANK1, SLFN12, TMEM170A, NUTF2, DLEU7, FZR1, NRDC, CYRIB, CALHM6, RPSA2, TOX2, KDM4A, CUL9,
NAB1, GLCCI1, CYB5R2, RYR3, AKAP6, SHC1, DNMT3A, KLHL36, TRIM38, LIG1, STBD1, RNF122, ERG, KLK10, PITPNC1, GNA12, DNLZ, GPR18, GRIA4, FUBP1, P2RX5, GNG2, GCNT2, DAB1, ROR1,
SRPRB, EXD1, CTSO, CDC42BPG, BEST2, SUN2, ART4, GRIK4, R3HDM1, MST1R, OSCAR, TENT5C, REEP4, ADGRE5, EVI5L, RBM33, FGD3, KCNMB4, DCTPP1, PCDH20, RELCH, UNC5D, IL11RA, CPLANE2, C2CD5,
MINDY4B, ACP7, NPIPA6, NAP1L5, CD276, BLCAP, HMGCLL1, CCDC110, HPCA, LHX8, C1QTNF2, ARMC12, ZNF572, DOCK8, MEIS2, CLDN18, CFAP61, SPRED1, TEKT5, ITLN2, FAM229B, STOML1, PIKFYVE, DNAAF3, ARSD,
PCDHGB6, PFKFB1, GRM8, GTF2F1, SMIM22, TTBK1, AADACL3, CLPSL1, CLCNKB, GOT2, CHST9, ADARB2, ITGB4, PUM3, ALCAM, RIMS4, POLR2B, CHCHD2, CDKL5, GPR180, KAT6B, RLIM, EEA1, RHOF, PLAC8L1,
RNF217, NAGPA, NUDT10, MROH7, CRTC2, COX15, BRIP1, EXOC6B, MTAP, VPS13A, YAF2, MXD3, TMX1, FBXL7, SAMD3, FANCD2, LHFPL2, VOPP1, RIPK1, KRT18, CERS5, MPC2, SHANK2, HYOU1, EMC1,
SLC44A2, COPS7B, B3GALT1, RIC8B, TSPAN7, EVA1C, SPESP1, CACNA1A, POLD4, CCDC107
